GSE135514 8 V 3 DASATINIB HUMAN
Homo sapiens, Enrichr library RummaGEO DrugPerturbations 2025

Study: GSE135514
Set type: genes differentially expressed after treatment with a drug or compound
Resource: https://rummageo.com/

Up-regulated or higher (1333):
A1BG, AAAS, AASDH, ABCA3, ABCA5, ABHD3, ABHD4, ABLIM3, ACAD11, ACAP3, ACBD4, ACO2, ACP5, ACRBP, ACSL1, ACSM3, ACSM4, ACSS1, ADAM17, ADAMTS16, ADSS1, AGAP6, AGTPBP1, AGXT, AHI1,
AHNAK2, AIRIM, AKAP17A, AKNA, AKR1B10, AKTIP, ALDH18A1, ALDH1L1, ALDH3A1, ALDH3B1, ALG2, ALKBH5, ALPK1, ALPL, ALPP, AMPD2, ANGPTL6, ANKRD1, ANKRD18A, ANKRD27, ANKRD42, ANKZF1, AP2B1, AP3D1, AP4B1,
APBB3, APLP1, APMAP, APOE, APOL2, ARCN1, ARF4, ARFGAP1, ARG2, ARHGDIG, ARHGEF1, ARID3B, ARIH1, ARIH2, ARL14EP, ARL2BP, ARMCX3, ARMH1, ARRDC4, ARX, ASB9, ASCC2, ASIC3, ASPHD1, ASTE1,
ATF3, ATF6, ATG13, ATG4A, ATG9B, ATOSB, ATP10B, ATP1A2, ATP2C1, ATP8B2, ATP8B3, B4GALT7, BACH2, BAG5, BAIAP2L2, BAIAP3, BBOF1, BBS4, BBS9, BCAS2, BCKDHA, BCKDHB, BCL11B, BCL6B, BCR,
BDKRB1, BDKRB2, BEST1, BEST4, BET1, BEX2, BEX4, BEX5, BIN1, BIRC2, BIRC7, BLVRB, BLZF1, BMP6, BNIP3, BOD1, BPIFC, BPNT2, BRICD5, BRSK1, BSDC1, BTBD19, BTN3A1, C10orf88, C11orf24,
C16orf89, C1QTNF12, C20orf96, C2CD2L, C2orf81, C5AR1, C6orf89, C9orf72, CACNA2D2, CADPS, CALCOCO1, CALCOCO2, CALCRL, CALHM2, CALR, CALU, CAMKK1, CAMLG, CAPN7, CARMIL3, CARS2, CASP9, CASS4, CASTOR1, CATSPER1,
CATSPER4, CATSPERG, CBX4, CBX7, CCDC110, CCDC149, CCDC174, CCDC180, CCDC191, CCDC200, CCDC30, CCDC40, CCDC47, CCDC88B, CCDC9, CCNA1, CCNL1, CCNP, CCPG1, CCR2, CCRL2, CD163L1, CD55, CD68, CD72,
CDC23, CDC37L1, CDC50A, CDHR2, CDK5RAP3, CDK7, CDON, CDPF1, CDR2, CEBPG, CELSR3, CENATAC, CEP104, CEP43, CEP70, CEP76, CEP95, CERT1, CETN2, CFAP263, CFAP36, CFAP43, CFAP44, CFAP73, CFAP96,
CGB8, CGREF1, CHCHD7, CHPF, CLCN3, CLCN4, CLCN6, CLDN1, CLDN15, CLDN9, CLEC3A, CLIP3, CLIP4, CLK3, CLN5, CNEP1R1, CNGB1, CNPY2, CNRIP1, CNST, CNTN5, COA7, COG1, COG2, COG3,
COG5, COG6, COG8, COL1A1, COL20A1, COL4A3, COL6A1, COLEC11, COPA, COPB1, COPB2, COPG1, COQ10B, COQ4, CORO6, COX19, COX7A2L, CPAP, CPE, CPEB2, CPLX1, CPLX3, CREB3L4, CREB5, CREG2,
CRELD1, CRELD2, CRIPT, CSAD, CSF2RB, CTHRC1, CTNNAL1, CTSF, CUTA, CUZD1, CWC25, CXXC1, CYB5D1, CYCS, CYGB, CYLD, CYP1A1, CYP27B1, DACT3, DALRD3, DAPK3, DCAF10, DCAF13, DCAF16, DCAF5,
DCAF8, DCLK2, DCUN1D3, DDB1, DDIT3, DDO, DDX18, DDX19A, DDX41, DDX42, DDX55, DDX59, DEDD2, DEF6, DENND2C, DERL1, DERL3, DESI2, DFFB, DGKA, DHDDS, DHDH, DHRS1, DIABLO, DIS3,
DLK2, DMAP1, DMBT1, DMRT1, DNAAF3, DNAI7, DNAJA3, DNAJB11, DNAJB2, DNAJB4, DNAJB9, DNAJC1, DNAJC10, DNAJC12, DNAJC25, DNAJC27, DNAJC3, DNAJC4, DNHD1, DNTTIP1, DOC2A, DOK3, DOK7, DPAGT1, DPH1,
DPH7, DPP9, DQX1, DRD4, DRD5, DTWD2, DUSP12, DUSP8, DUSP9, DXO, DYM, DYNC1LI2, DYRK3, DYRK4, E2F4, EDC3, EDEM1, EEF1AKMT3, EEF2K, EFCAB6, EGFL7, EIF2AK3, EIF2AK4, EIF2B1, EIF2D,
ELOVL4, ELP2, ELP3, EMD, EML1, EML6, EN2, ENPP2, ENTPD4, ENTPD8, ENTREP1, EOLA1, EPHX2, EPOR, EPRS1, EPSTI1, ERCC5, EREG, ERLEC1, ERLN, ERO1A, ERP44, ESCO1, ESPNL, ESS2,
ESYT3, ETS2, EVI2B, EVI5, EXD2, EXOC1, EXOC8, EXOSC1, EXT1, FABP3, FAHD1, FAM117A, FAM120B, FAM149B1, FAM177A1, FAM184B, FAM220A, FAM227A, FAM229A, FAM229B, FAM8A1, FAM91A1, FAR1, FARSA, FBXL16,
FBXL2, FBXO16, FBXO33, FBXO8, FBXW2, FBXW8, FFAR4, FGF1, FGF21, FGF7, FGFRL1, FHIP1B, FIBCD1, FIBIN, FICD, FKBP10, FKBP11, FKBP14, FLNC, FLVCR2, FNDC4, FNTA, FOCAD, FRMPD1, FSCN1,
FSIP1, FSTL3, FSTL4, FTL, FTSJ1, FYB2, FYN, FYRD1, GABARAPL1, GADD45G, GAK, GALNT12, GARIN1A, GARS1, GATA5, GATAD1, GCC1, GCGR, GCLM, GDAP2, GFPT1, GFUS, GFY, GGCX, GIPR,
GK, GLIS3, GLP2R, GNAI2, GNAL, GNL2, GNMT, GOLGA1, GOLGA2, GOLGA3, GOLGA6C, GOLGA8B, GOLGA8N, GOLIM4, GOLPH3L, GOLT1A, GOLT1B, GON7, GORAB, GOSR1, GOSR2, GPAT3, GPATCH1, GPN2, GPNMB,
GPR107, GPR155, GPR173, GPR180, GPR35, GPS2, GPT, GPX8, GRAMD1B, GREB1, GRIN2C, GSC2, GSDMB, GSDME, GTF2F1, GTPBP2, GUCA1B, GZF1, H2BC15, HABP4, HBEGF, HDAC6, HDLBP, HEATR5A, HECTD3,
HERPUD1, HGSNAT, HILPDA, HINT3, HKDC1, HLA-DMB, HM13, HPR, HS1BP3, HSD17B14, HSD17B3, HSP90B1, HSPA13, HSPA1L, HSPA5, HSPA9, HSPB7, HTR3A, HTRA1, HTRA3, HYAL3, HYKK, HYOU1, HYPK, IARS1,
IBTK, ICA1, ICA1L, ICAM3, IFI27L1, IFITM10, IFT172, IFT20, IFT80, IGF2, IKBIP, IKZF3, IL10RA, IL17RC, IL1A, IL1RN, IL2RB, IL6R, IMP4, INA, INHBE, INKA2, INO80B, INPP5K, INSIG2,
INTS10, INTS4, IPO13, IQCN, IRAK3, IRF6, IRF7, IRGQ, ISCA1, ISCU, ISG20L2, ISL2, ISOC2, ITGA1, ITGAX, JAK1, JAK3, JMJD6, JUN, KCNAB3, KCNH2, KCNJ14, KCNK1, KCNK3, KCNK6,
KCTD11, KCTD5, KCTD7, KDELR2, KDELR3, KDM4C, KHDC4, KIAA0513, KICS2, KIF1A, KIF20B, KIF26A, KIF6, KLC4, KLHDC1, KLHDC10, KLHDC2, KLHDC7B, KLHL28, KLHL35, KLK15, KLRC2, KLRC3, KRABD4, KRT17,
L1CAM, L3HYPDH, L3MBTL2, LAMP3, LAMTOR3, LARP1B, LARP6, LCA5L, LCMT1, LCN12, LDHD, LDLRAD1, LIN37, LIN7B, LMAN1L, LMCD1, LMF2, LMTK3, LONP1, LONRF1, LOX, LOXL1, LPAR3, LPCAT1, LPIN3,
LRRC41, LRRC73, LRRC8A, LTBP4, LTK, LTN1, LYPD3, LYPD4, LZTFL1, MACROH2A1, MAGED1, MAGED2, MAGEH1, MAGI1, MAMSTR, MAN1B1, MAN1C1, MANBA, MANEAL, MANF, MAP1LC3B, MAP3K12, MAP4K5, MAPK15, MAPK8IP1,
MAPRE3, MAPT, MBD1, MBTPS1, MCAM, MCFD2, MED29, MFAP3, MFSD2A, MIA3, MIB2, MIGA1, MINAR1, MKRN2, MLEC, MMAB, MMP1, MMP17, MMUT, MNT, MOCOS, MOGS, MON1B, MON2, MORN4,
MOSPD1, MOSPD2, MPC1, MPHOSPH8, MPL, MRGPRE, MRPL37, MRPL55, MRS2, MSLN, MSTO1, MTMR6, MTMR7, MTO1, MTURN, MUC4, MXD1, MYBBP1A, MYCL, MYH13, MYL9, MYNN, MYO7A, MYOM1, N4BP2L2,
NAA35, NAA80, NADK2, NADSYN1, NAGK, NAMPT, NANOS3, NAP1L5, NAPG, NAPSA, NARS1, NAT10, NAT16, NAT9, NBR1, NCAN, NCDN, NCF2, NCF4, NDEL1, NDUFS1, NDUFV3, NECAB2, NECAP1, NEK11,
NEK5, NELFE, NEURL4, NFE2L1, NFKB2, NFX1, NGF, NHLRC3, NIBAN1, NKAP, NKIRAS2, NKPD1, NKX6-1, NLRC3, NLRP1, NME7, NMRK1, NMRK2, NOC4L, NOCT, NOD2, NOL6, NOM1, NOMO2, NPC1L1,
NPHS1, NPIPB15, NPRL2, NPTXR, NR4A3, NRBF2, NT5DC4, NTN5, NUB1, NUCB2, NUP58, NUPR1, NUS1, NXPE3, OCEL1, ODAD3, ODAD4, OGDHL, OGFOD1, OPRK1, ORMDL1, ORMDL3, OS9, OSBP, OSBPL2,
OSER1, OSTM1, OTOF, OTOP2, OTUD1, OTUD5, OVGP1, OVOL1, OXNAD1, P2RX7, P3H1, P3H4, P4HA2, P4HB, PANX2, PARN, PARP6, PCDHAC1, PCNX4, PCSK4, PCYT1A, PCYT2, PDCD1, PDE4D, PDE4DIP,
PDE7B, PDE8A, PDGFRL, PDHX, PDIA2, PDIA4, PDK4, PDLIM3, PDXDC1, PDZD7, PDZD8, PEAR1, PEG10, PES1, PGAM2, PGM3, PHAF1, PHF1, PHF20L1, PHKB, PHLDB3, PHYH, PI4K2A, PIAS3, PIGA,
PIGL, PIK3C3, PILRA, PIP4K2C, PIP5KL1, PITRM1, PIWIL2, PIWIL4, PJA2, PKIB, PLA2G12A, PLA2G4C, PLAG1, PLB1, PLCD1, PLD3, PLIN4, PLPP5, PLPPR2, PLPPR4, PNMA6A, PNO1, PNPLA2, PNPLA7, PNPLA8,
POFUT2, POLR1B, POLR3D, POLR3E, POPDC1, POT1, POU2F2, PPAN-P2RY11, PPFIA3, PPIL6, PPIP5K2, PPM1H, PPM1K, PPP1R11, PPP1R15A, PPP1R15B, PPP1R3E, PPP2R2D, PPP2R5B, PPWD1, PRDM4, PRDX5, PREPL, PRKAB1, PRKAR2A,
PRKCSH, PRKCZ, PRMT5, PRMT9, PRNP, PROS1, PRPF18, PRPF19, PRPH2, PRRT2, PRSS23, PSG5, PSG8, PSMC4, PSMD9, PSORS1C1, PSPN, PTGES2, PTH2R, PTK2B, PTK6, PTPDC1, PTPN22, PTPN4, PTPRH,
PTPRM, PTPRR, PUS1, QPCTL, RAB11FIP5, RAB18, RAB22A, RAB26, RAB30, RAB33B, RAB39B, RAB3A, RAB5A, RAB6B, RABGEF1, RABL2B, RADIL, RANBP2, RARB, RASA3, RASAL3, RASGRP1, RASIP1, RBKS, RBSN,
RCN3, RETREG1, REXO2, RGL3, RGS16, RHCE, RHOB, RHOQ, RHOU, RING1, RINT1, RIOX2, RLBP1, RMDN3, RNF112, RNF141, RNF185, RNF187, RNF223, RNF225, RNF40, RNF41, RNMT, ROBO3, ROPN1B,
RORC, RPGRIP1L, RPS6KB2, RPS6KC1, RRAGC, RRAGD, RRAS, RRBP1, RRP12, RSPH1, RSPH3, SAFB2, SAR1B, SARM1, SBDS, SCAMP3, SCARB1, SCEL, SCFD2, SCGB1D1, SCGB1D2, SCML1, SCN3B, SCN4A, SCYL1,
SDCBP2, SEC13, SEC22A, SEC22B, SEC23A, SEC23B, SEC23IP, SEC24A, SEC24C, SEC24D, SEC31A, SEC61A1, SEL1L, SEL1L3, SELENOM, SEMA3B, SENP2, SERINC2, SERP1, SERPINA1, SETD3, SEZ6L2, SFXN3, SGCE, SGTB,
SH2D3C, SH3BGRL, SH3BP5, SH3GLB1, SHC2, SHLD3, SHOX2, SIAH2, SIDT2, SIGLEC1, SIKE1, SIRT2, SKIC2, SLAMF7, SLC10A3, SLC10A7, SLC16A1, SLC17A5, SLC18B1, SLC1A1, SLC1A4, SLC22A15, SLC22A17, SLC23A3, SLC25A20,
SLC25A27, SLC25A44, SLC25A46, SLC25A51, SLC26A7, SLC30A4, SLC30A5, SLC30A6, SLC30A7, SLC30A9, SLC31A1, SLC33A1, SLC35A2, SLC35E1, SLC35F3, SLC35F5, SLC35F6, SLC37A3, SLC38A10, SLC38A12, SLC38A8, SLC39A13, SLC39A7, SLC41A2, SLC46A1,
SLC60A1, SLC6A16, SLC6A8, SLC7A5, SLC9D1, SLPI, SLX1A, SMAP1, SMAP2, SMIM10L2B, SMIM14, SMIM15, SMOC1, SMPD1, SMYD5, SNAPC3, SND1, SNIP1, SNPH, SNTB1, SOAT1, SP140L, SPAG4, SPATA17, SPATC1,
SPATS2L, SPEF2, SPICE1, SPNS1, SPSB3, SPTY2D1, SQSTM1, SRD5A2, SRP54, SRPRA, SRSF5, STARD4, STAT2, STC2, STK40, STMND1, STT3A, STX16, STX3, STX4, STX5, SUCO, SUPT5H, SUPV3L1, SYAP1,
SYP, SYPL2, SYT13, SYT5, SYTL1, SYVN1, TADA1, TAF13, TAF1A, TAF5, TAF9, TANGO2, TARS3, TBC1D15, TBC1D17, TBC1D23, TCEA1, TCEAL9, TCTA, TDRD5, TES, TEX35, TEX36, TFF1, TFF2,
TGDS, THAP7, THEMIS2, THOC3, TIGD4, TIMP1, TIPARP, TLCD2, TLCD5, TM6SF2, TM9SF2, TM9SF3, TMC4, TMCO1, TMEM144, TMEM151A, TMEM167A, TMEM178B, TMEM182, TMEM184C, TMEM198, TMEM231, TMEM248, TMEM263, TMEM39A,
TMEM40, TMEM41B, TMEM50B, TMEM59L, TMEM61, TMEM62, TMEM67, TMEM71, TMEM86A, TMEM88, TMUB2, TMX2, TNFAIP8L2-SCNM1, TNFRSF13B, TNIK, TNNI3, TOGARAM1, TOR1AIP2, TOX4, TPD52L2, TPMT, TPRG1L, TPT1, TRAM2, TRIM23,
TRIM27, TRIM38, TRIM4, TRIM52, TRIM54, TRIM7, TRMT13, TRMT2A, TRMU, TRPC1, TRPM8, TRPV3, TRUB2, TSC1, TSLIG3A, TSLP, TSPYL2, TTC14, TTC17, TTC21A, TTC7A, TTC8, TTLL11, TUBA4A, TUBB2B,
TUT1, TXNDC11, TXNL4B, TYW3, U2AF1L4, UAP1, UAP1L1, UBA5, UBA7, UBE2M, UBFD1, UBIAD1, UCHL5, UFM1, UGGT2, ULBP1, ULK4, UNC13A, UNC5CL, UPK1A, UPRT, UROD, USP15, USP36, USP38,
USP48, UST, UTP25, UTP6, VAMP2, VAMP4, VAPB, VEPH1, VIM, VIRMA, VMAC, VPS33A, VPS37A, VPS39, VPS53, VSIG2, VWA5A, WARS1, WBP2, WDPCP, WDR19, WDR24, WDR36, WHAMM, WHR1,
WIPI1, WNK4, WRN, WSB1, XKR8, XPC, XPNPEP1, XPNPEP3, XPOT, XRRA1, YIF1A, YIF1B, YIPF2, YIPF4, YIPF5, YJEFN3, YKT6, YME1L1, YPEL4, YTHDF1, ZBTB25, ZBTB49, ZCCHC4, ZCCHC7, ZDHHC16,
ZDHHC24, ZER1, ZFAND1, ZFAND2A, ZFAND3, ZFAND4, ZFPL1, ZFYVE28, ZMAT5, ZMYM5, ZMYM6, ZNF10, ZNF12, ZNF141, ZNF165, ZNF181, ZNF222, ZNF226, ZNF229, ZNF251, ZNF256, ZNF263, ZNF274, ZNF283, ZNF322,
ZNF331, ZNF337, ZNF34, ZNF394, ZNF44, ZNF449, ZNF484, ZNF527, ZNF529, ZNF540, ZNF547, ZNF550, ZNF559, ZNF561, ZNF568, ZNF577, ZNF587, ZNF598, ZNF664, ZNF674, ZNF70, ZNF736, ZNF75D, ZNF783, ZNF791,
ZNF805, ZNF841, ZNF865, ZNG1A, ZNRD2, ZPR1, ZRANB2, ZXDC

Down-regulated or lower (879):
HID1, SLC5A6, LIMK2, NRGN, S100A7, ARMC7, CYP4B1, PLK2, TLE4, EFTUD2, AQP5, SNN, FAR2, PRKX, CEP78, PPY, ARL4C, ERP27, PTTG1, ZNF180, KPNA2, FBLN1, SPC24, BLM, GRHL2,
CARM1, CCNB2, GPR12, SAMHD1, SF3B3, SHC3, TSPAN2, EME1, RUMY2, PKN3, TRMT2B, IL20RA, TUSC3, CFAP20DC, CHURC1-FNTB, MALL, E2F1, SH2B3, SLC44A2, TMOD1, AK4, ACP2, ZNF124, C18orf54, FAM20C,
KIFC1, HSD17B2, IFIT3, GTSE1, CXCL10, CDCA2, CAMK2G, SRSF10, CIP2A, RNASEH2A, ARHGAP23, PTGIS, ADCY8, CCND1, HRNR, GLUL, TMEM39B, TMEM38A, AURKA, SLC34A2, DOK4, CHST11, IFFO2, LANCL1, PLXNA2,
EXO1, CDC42EP4, PYCARD, VRK1, HSP90AA1, IL22RA2, LRG1, ACKR2, ASPM, RAPGEF4, TLE3, TNS3, TEF, TTC12, BEND7, ITGB6, FANCI, AQP2, CDC7, DTL, H2AX, NCOA4, HOXB4, CDC25C, KIF20B,
TSPAN9, GGT5, TFAM, NUDT1, POLR1E, SYK, IKBKE, TM4SF1, RCC1, RNF227, ZNF74, SACK1D, NTN4, C9orf152, SRC, FAM117B, SH3TC2, GEN1, SMC4, ESCO2, CCHCR1, ERMP1, UBASH3B, NPPC, CRABP2,
PIGS, ZDHHC23, E2F2, UCK2, TEAD4, PLCH1, GINS2, HES2, AXIN2, NCS1, POLE, MCL1, RBM38, IL17RD, FOXI1, MCM5, PTBP1, RACGAP1, FAAP24, KCTD3, SCAMP5, SMG9, B4GALT5, PDGFC, FRMD6,
NSD2, MCM6, ADGRF1, CYP27A1, PAQR4, SPNS2, PDSS1, STX6, SEMA4D, ATAD2, CDH15, DIAPH1, ITGA2B, SWAP70, KIRREL1, ZBED5, SYT12, GLB1L2, WWC1, BTN2A1, USP13, NKRF, PLEKHA6, GINS4, WNT10B,
ALDH1A3, SULT2B1, STS, RTTN, CMPK2, IVNS1ABP, PTCHD1, ECT2, PLEKHO1, S100A9, REXO5, CHEK1, CDC20, ENC1, BIRC5, ARRB1, ADORA1, E2F8, RAD21, KRT38, CLSPN, LAMA4, TROAP, CLDN8, CAMK2N1,
SLCO3A1, DHX9, KCNK2, PTGER3, AGR2, ADGRE5, C11orf86, MPZL2, CBFB, ACLY, CPNE2, OSBP2, MMP15, NUSAP1, GALNT6, SPC25, P2RY6, AIF1L, NFKB1, EVA1A, TP53, MSL3, SUV39H2, MYORG, LDHA,
ZNF695, CCNA2, LDAH, LAD1, SULF2, PABIR2, PTPN9, TTK, SPRED1, SRPK1, CTSC, SCARA3, SEPTIN8, TMEM237, FMNL3, HIP1, EIF4G2, DLX1, WNT3A, SEPHS1, HOXB3, CLN6, CMTM7, CHAC2, ZNF185,
PNMA2, FLOT2, TBXAS1, UNG, SLC25A19, MCM7, STIL, PLCG1, SLC48A1, PCNA, TMPRSS2, PLA2G2A, MEIS2, PBK, TMEM164, GFOD2, DNA2, HASPIN, UXT, WNT4, DDIAS, ZNF689, TGIF2, EZR, BCL11B,
AADAC, BPNT1, PHTF1, RAD54L, WDHD1, CREB3L4, LAMB1, NCCRP1, YTHDF2, HACD3, SREBF1, TYMS, BARD1, TOMM34, CDK2, ANLN, BCL2L1, DBF4B, TIFA, MYLIP, ZDHHC13, DDR1, TESMIN, CCNE2, SLC15A2,
PER3, HMMR, TOP2A, EPHB2, ZNF367, SLC12A2, RGL2, POTEF, BARX2, GJA5, MDM2, SPDEF, PADI3, TLR1, PSMC3IP, MELK, PLK1, ECE1, CTSB, DEPDC1B, CDC42SE1, LYNX1, GLIPR2, ELOVL2, NEK2,
NUP155, CUL1, ZNF300, IDH2, ACTN1, BRI3BP, TRIB2, ITGA9, CENPU, DIRAS3, SEPTIN11, STAT5A, SPAG5, TTF2, RFX5, TACC3, GART, KRT6A, NUP205, GYG2, MCM3, BUB1B, EWSR1, UHRF1, ALDH5A1,
ZNF792, STAT3, CRTAC1, CDK1, TNFRSF11A, SHOC1, LGALS9, CADM4, BRIP1, SLC52A3, RDH10, RNF8, H2AC11, SPTSSB, PSD4, FOXRED2, TRIM32, IPO5, FOXA1, ZWINT, CDCA8, MAP3K6, SAA2, TICRR, MMS22L,
NCAPD3, KRT6B, POLK, HEMK2, WDR76, BRCA1, HNRNPM, NEMP1, NCAPD2, ADGRA3, IRX6, CD83, IRX3, NDUFA2, OLFM2, PRC1, PARVA, LIMA1, GRTP1, PLEKHG3, MCM10, C1QTNF1, SYNGAP1, CLCA2, E2F7,
DHCR24, ITGAL, CRYBG1, GTF3C5, TNFSF13, NUP188, EFNA5, HNRNPK, FANCD2, GINS1, SEMA4B, IRAK1, CENPA, CBX2, PRRX2, SLC16A14, NELFCD, ARHGAP11A, SACK1B, NDC80, NCAPG2, C9orf40, STARD8, KNSTRN, RHBDF2,
OSMR, SLC43A2, MPP2, DSCC1, PRR19, ACER3, EPHB4, RERG, CARD6, CCN2, STEAP4, PALMD, ELFN2, KIF18A, KIF20A, SLCO2A1, ST6GALNAC5, TCOF1, CRIM1, DPF1, RDM1, CARHSP1, GAS7, ADNP, HNRNPU,
ALDH1A1, VGLL1, SEMA4C, MSMB, TMTC4, KRT4, ARHGDIB, CTDSPL, PUS7, PLSCR1, HOMER3, GALNT15, ETV4, PRR11, VDR, YAP1, CIART, ZNF704, FAABTP, CES1, ATP1A4, TINAGL1, MYOF, ABCA1, PLEKHA4,
MDK, CP, GJB3, IER3, ENG, ZNF101, ZNF519, BCL3, LMNA, LYPD6, TMC1, GRID1, DGAT2, SLC16A10, CENPI, POLA1, ILF3, C1orf116, GRHL1, KCNK5, APP, CCNB1, TSPAN14, GBP1, ALDH4A1,
SUV39H1, CENPE, CCDC71L, SLC43A3, EMP2, FBXO43, FAM111B, INSR, DHX15, PLAAT2, HELLS, SP6, LRRC8C, TRIM22, CAMK1, STOX1, PBX1, FANCG, PRMT3, CDC25B, PLEKHG2, PLK4, IL27RA, ETV5, KYNU,
MAP3K5, MPZL1, CD99L2, ALOX15, PER2, HMGB2, DCLRE1A, IGFBPL1, HSD11B2, C3, TPM1, NFKBIZ, RNF152, TANGO6, ARHGEF26, ERMAP, FAM120C, C1orf115, BUB1, CDC6, UCP2, RTKN2, CHST9, KIF15, ADGRE2,
PCDHGB5, KIF18B, DLGAP5, PRG2, SUPT16H, TRAIP, PARD6G, FOXM1, EXOC7, SLC29A1, CORO1A, CASP14, LY6E, ADRB2, SPINDOC, PFAS, CEACAM6, PRIM2, DTX3L, XRCC2, NCAPG, MTHFD1, EZH2, VWA2, HCAR1,
EFNB3, S1PR3, LMNB2, CKAP5, PCLAF, KRT8, RFC3, SMARCD1, RFC5, EMP1, GPSM2, ALG6, CCT5, SIM2, NUF2, IGFBP2, RARRES1, SDC1, NASP, KITLG, ANKRD44, KCNN4, LIN9, KIF26B, DSC3,
TFAP2C, RHBDL2, WEE1, POLR1A, SLC38A1, KDM1A, SLC9A8, RAB3D, HNRNPL, TRIP13, CNIH2, CHAF1A, PRMT6, TCAF1, USB1, MACROH2A2, MEGF10, PRKAR2B, SOX4, GPATCH4, ALDH7A1, FIRRM, GJD3, KRT5, MKI67,
NRP1, PHC2, SMIM29, GGH, TIPE1, P2RY2, IER5, SLC38A2, LMNB1, PIK3R3, CRISP2, PHF19, KIF2C, S100A7A, SLC39A10, NDRG2, TTC9, CX3CL1, TMEM109, RCC2, ACP3, CCDC160, CENPF, CYP4Z1, PHEX,
MGAT4A, CKAP2L, HMGB1, RBMX, DHRS11, DMTN, PPP2R5D, SETMAR, SLC1A3, DCBLD1, PTPRG, DEK, CHD3, CCDC77, PAX7, SLC25A15, TONSL, MGP, OAS2, CTNNB1, KDM2B, BBOX1, SLC6A2, PALD1, GINS3,
COPG2, BEND3, LRRC8E, CDCA3, DNMT1, KRT19, DTX4, HOXC12, HMGB3, SORT1, KLK10, IFITM1, KBTBD2, SPRY2, JPH2, PSRC1, MTF2, SLC27A3, DZIP1, KIF4A, SPRY1, MCM4, TCF19, PTK7, CHAF1B,
AURKB, SLC1A6, PRR5L, TBC1D1, LBR, ZNF703, CPXM1, EEIG2, PHLDA1, FBXO5, WT1, ATP13A5, STMN1, ERCC6L, MEX3A, RPS6KA5, CSE1L, OAS3, TMCO4, CCNF, CHST3, RFWD3, SPTB, GPR161, MYBL2,
CRISPLD2, HROB, KIF23, CACNB3, HJURP, TTLL12, MARCKSL1, KIF14, FGG, AUNIP, SLC37A1, DUSP4, KIF22, APCDD1, ZC3H7B, ACVR1B, ETV7, SLC8B1, SPDL1, CFB, IFNGR2, ZNF486, TMPRSS4, AKR1B10, METAP1,
LIPG, TGFBRAP1, SGO2, CDC45, CHRNA5, DHDDS, NCAPH, TMEM229B, PLAAT4, KRT23, CSTF2, ERRFI1, SKA3, MX1, CSF3R, CDCA7, STOM, PI3, PPP1R1B, STING1, EFNB2, HYLS1, ITGB5, RAD51AP1, KIAA0930,
RAB33B, TRIM14, PROM1, MYEOV, ST3GAL1, GSDMC, PRDM1, IQGAP3, VIPR1, DEPDC1, DNMT3B, CD82, GPR153, CNTNAP3, FOXQ1, SHMT1, SLC28A3, IP6K2, KIAA0040, SRCIN1, ARSD, ASF1B, GRAMD2A, PTGFRN, RBBP4,
RRM1, GGT6, SYNGR1, TUBGCP4, HUNK, POU2AF1, GBE1, RELB, SMARCD2, MARCKS, VANGL1, ZFTA, INPP5B, SKA1, KIF11, SOSTDC1, PLPP3, TEAD2, TK1, TUBB, SPRY4, TIMELESS, SFRP1, LBP, SORD,
RAD51, NDE1, PRKCD, CHEK2, SGO1, RHPN2, NUP62CL, B4GALT2, RRM2, RAD54B, SFPQ, MYCN, HLA-E, CRYBG2, GPRIN1, CTPS1, MTFR2, DZIP3, STAP2, ANXA11, KNL1, ANXA8L1, MAN1A1, DKC1, KLK6,
LPCAT2, BIRC3, EPHA4, RIBC2, NECTIN1, FAM3D, UBE2C, NDC1, WNT7B, DCAF4, CDC25A, TPX2, VCL, BTBD3, A2M, SEMA3F, CCDC85B, CASP1, APOBEC3B, PADI2, CNN3, AFAP1L1, NETO2, GALNT14, HOXC11,
LRIG3, ESPL1, CAPN2, FGA
